BRD-U60236422_WH-4-025_PC3_24_h_1.11_um
Homo sapiens, Harmonizome dataset LINCS L1000 CMAP Signatures of Differentially Expressed Genes for Small Molecules

Set type: small molecule perturbation
Association: gene-small molecule associations by differential expression of gene following small molecule perturbation
Measurement: gene expression by L1000 assay

Increased expression (51):
- ADAMDEC1 (ADAM like decysin 1)
- PPL (periplakin)
- MEIS1 (Meis homeobox 1)
- TSPAN13 (tetraspanin 13)
- TSC22D1 (TSC22 domain family member 1)
- RAB31 (RAB31, member RAS oncogene family)
- LY96 (lymphocyte antigen 96)
- CD24 (CD24 molecule)
- CCDC92 (coiled-coil domain containing 92)
- AGR2 (anterior gradient 2, protein disulphide isomerase family member)
- CDKN2A (cyclin dependent kinase inhibitor 2A)
- TM4SF1 (transmembrane 4 L six family member 1)
- SYNM (synemin)
- SELENOP (selenoprotein P)
- SERPINB1 (serpin family B member 1)
- RARRES1 (retinoic acid receptor responder 1)
- MAF (MAF bZIP transcription factor)
- SVIL (supervillin)
- G6PD (glucose-6-phosphate dehydrogenase)
- AHR (aryl hydrocarbon receptor)
- ARID4B (AT-rich interaction domain 4B)
- NRP1 (neuropilin 1)
- NRCAM (neuronal cell adhesion molecule)
- EPHA3 (EPH receptor A3)
- LXN (latexin)
- TFPI (tissue factor pathway inhibitor)
- SEL1L3 (SEL1L family member 3)
- RBM47 (RNA binding motif protein 47)
- KYNU (kynureninase)
- AQP3 (aquaporin 3 (Gill blood group))
- ETV1 (ETS variant transcription factor 1)
- PHYH (phytanoyl-CoA 2-hydroxylase)
- REEP1 (receptor accessory protein 1)
- LGALS3 (galectin 3)
- PLVAP (plasmalemma vesicle associated protein)
- S100P (S100 calcium binding protein P)
- FEZ2 (fasciculation and elongation protein zeta 2)
- DYNLT3 (dynein light chain Tctex-type 3)
- CITED2 (Cbp/p300 interacting transactivator with ED-rich tail 2)
- TNFRSF21 (TNF receptor superfamily member 21)
- ST6GALNAC2 (ST6 N-acetylgalactosaminide alpha-2,6-sialyltransferase 2)
- RGS2 (regulator of G protein signaling 2)
- LSM5 (LSM5 homolog, U6 small nuclear RNA and mRNA degradation associated)
- DNAJC12 (DnaJ heat shock protein family (Hsp40) member C12)
- TRIM2 (tripartite motif containing 2)
- HNMT (histamine N-methyltransferase)
- SPRY1 (sprouty RTK signaling antagonist 1)
- GLRX (glutaredoxin)
- C5 (complement C5)
- DSP (desmoplakin)
- IARS2 (isoleucyl-tRNA synthetase 2, mitochondrial)

Decreased expression (36):
MYL9, TAGLN, ADM, ICAM2, AUTS2, STK10, MYH10, MYBL1, THBS1, SERPINA5, SPP1, IGFBP3, GNA15, FSD1, SCGB2A2, MYLK, CCP110, SACS, CDC45, DHRS2, SERPINA1, CALD1, TRBC1, NTRK2, TUBB6,
P3H2, MGLL, ABCC5, BTG3, CXCL8, RRP1B, PEG3, HLA-DRA, FGFR3, IL32, DLK1
